CRCGN014_HEPG2_24H:F13
Homo sapiens, Harmonizome dataset Carcinogenome Chemical Perturbation Carcinogenicity Signatures

telone ii 40.2 um perturbation at 24 h in HEPG2 (Carcinogenome)

Set type: small molecule perturbation
Association: gene-small molecule perturbation associations by differential expression of gene following small molecule perturbation
Measurement: gene expression by L1000 assay

Increased expression (13):
- RPP38 (ribonuclease P/MRP subunit p38)
- AMDHD2 (amidohydrolase domain containing 2)
- TREM1 (triggering receptor expressed on myeloid cells 1)
- MAP7 (microtubule associated protein 7)
- LOC122526780 (uncharacterized LOC122526780)
- IKBKE (inhibitor of nuclear factor kappa B kinase subunit epsilon)
- TXNL4B (thioredoxin like 4B)
- NOSIP (nitric oxide synthase interacting protein)
- TBC1D31 (TBC1 domain family member 31)
- CHN1 (chimerin 1)
- RAB21 (RAB21, member RAS oncogene family)
- RXYLT1 (ribitol xylosyltransferase 1)
- MYG1 (MYG1 exonuclease)

Decreased expression (25):
LDHD TLR4 ST6GALNAC2 IARS2 DNM1L ITGAE DNAJA3 KDM3A PPP2R3C HMGCS1 DERA SUPV3L1 TRAPPC3 ATP6V1D CTNNAL1 FBXO7 OXA1L MARCHF5 ITGB1BP1 GDF15 UNC13D PARP3 TM9SF2 FN1 PPEF1
